Organism: Homo sapiens
Source: Harmonizome dataset NIBR DRUG-seq U2OS MoA Box Gene Expression Profiles
Set type: drug perturbation
Association: gene-drug perturbation associations by differential expression of gene following drug perturbation
Measurement: gene expression by RNA-seq

Increased expression (7):
- PDIA4 (protein disulfide isomerase family A member 4)
- NT5DC2 (5'-nucleotidase domain containing 2)
- C19orf33 (chromosome 19 open reading frame 33)
- MYL2 (myosin light chain 2)
- CRYAB (crystallin alpha B)
- KRT17 (keratin 17)
- GUK1 (guanylate kinase 1)

Decreased expression (1):
STK24

Gene list: CB-73-MJ69_10uM
Dose=10uM, AC1LA18U, HIF prolyl hydroxylase-1 inhibitor targeting P4HA1, P4HB, P4HA2, EGLN1, P4HA3 (Novartis, 459803)
Link: https://pubchem.ncbi.nlm.nih.gov/compound/459803
